# Genes Down-Regulated In Expression In Forebrain Of 11 Wk SCA1 Spinocerebellar Ataxia 1 Mice GSE2867

Organism: Mus musculus
Source: Enrichr library HDSigDB Mouse 2021
Set type: gene signatures collected for Huntington's disease research
Resource: https://www.hdinhd.org/

Genes (294):
Abhd6, Acta1, Adarb1, Adcy9, Adora1, Agfg1, Ago2, Alcam, Alox12b, Ankrd33b, Apc, Aqp4, Arc, Arhgap5, Arhgef25, Arpp19, Arpp21, Ash1l, Atf2, Atp2a2, Atp2b2, Atrx, Auts2, B3galt1, Baiap2,
Bcr, Bdnf, Becn1, Bhlhe40, Bmp1, Brd4, Bzw1, Cacna2d1, Cacnb4, Camk1d, Camk2a, Camk4, Camkk2, Catsperz, Cckbr, Ccn2, Ccnd2, Ccng1, Ccnh, Cdadc1, Cdkn1a, Cert1, Chd4, Chn1, Chst11,
Cnnm1, Coch, Col19a1, Comt, Cpd, Creb1, Crim1, Cryab, Csmd1, Csnk2a1, Cx3cr1, Cxcl12, Cxcl14, Cxxc5, Cyfip2, Dbp, Dclk1, Ddit4l, Ddx6, Dgkz, Dio2, Dnajc21, Doc2a, Dusp1, Dusp6,
Dusp7, Ednrb, Efhd2, Egr2, Enc1, Entpd7, Epha4, Epop, Evi5, Fam43a, Fam81a, Far1, Fbxo32, Fbxw7, Fezf2, Fgf13, Fgfr1op2, Fmr1, Frmd6, Fst, Fut9, Gabrb2, Gabrb3, Gabrd, Gad1,
Gfra2, Glul, Gmfb, Gng12, Gp1bb, Gpd1, Gpr83, Gprc5b, Gria3, Gria4, Grin2a, Gucy1a1, H2bc15, Hapln1, Hcn1, Hdlbp, Hipk3, Hlf, Hnrnpa3, Homer1, Hrh3, Hsp90b1, Hspa1b, Id2, Ier5,
Ier5l, Igfbp4, Igfbp5, Igfbp6, Ighm, Itgav, Itpka, Itpr1, Jdp2, Kalrn, Kcnab3, Kcnb1, Kcnc1, Kcnd2, Kcnh1, Kcnh7, Kcnip3, Kcnq5, Kctd1, Kdm5a, Kdm7a, Kif1c, Kif5c, Klf10, Klf7,
Lamp5, Lasp1, Lingo1, Lpgat1, Lpl, Lrrk2, Malat1, Map1b, Map2, Map3k5, Mapk6, Mapk8, Marcksl1, Mast3, Mau2, Mbp, Med1, Metrnl, Mgll, Mtpn, Myh6, Myh7, Myl4, Naa15, Ncam2,
Nectin3, Net1, Neto1, Ngef, Nlk, Nptxr, Nr2c2, Nr3c1, Nrip1, Olfm1, Parm1, Pcdh7, Pcmtd1, Pcp4, Pde1a, Pde7a, Pdzrn3, Phactr1, Piga, Pitpnc1, Plcb1, Plcb4, Plxna2, Plxnc1, Plxnd1,
Ppargc1a, Ppp1r1b, Pradc1, Prickle1, Prkacb, Prkca, Prkcb, Pten, Ptgs2, Ptk2, Ptn, Purb, R3hdm1, Rab3c, Rabl6, Rapgef4, Rasd1, Rasd2, Rasgrf2, Rasgrp1, Rasl10a, Rbp1, Rcan2, Reln, Rgs4,
Rgs8, Rilpl1, Rin1, Rock2, Rph3a, Rreb1, Rspo1, Sacs, Sbno1, Scn1a, Sec14l1, Secisbp2l, Sel1l, Sema7a, Slc12a2, Slc1a2, Slc4a4, Smad3, Smarca4, Snd1, Sorcs3, Spcs3, Spred1, Srek1, Srpk2,
Sstr2, Stard10, Stard8, Stau2, Syne1, Syt1, Tanc1, Tbl1x, Tenm1, Tesc, Tfrc, Tgs1, Thoc2l, Thrsp, Tle1, Tmem132a, Tmem47, Tnfrsf25, Tnnc1, Tpr, Trib1, Trim2, Trpc3, Tspan5, Ttc14,
Ttc39b, Twf2, Tyro3, Uhmk1, Usp2, Vamp1, Vip, Vwf, Wfs1, Wnk1, Wwtr1, Xpr1, Zbtb16, Zc3h15, Zdhhc14, Zeb2, Zfp91, Zfpm1, Zmynd8

Study: GSE2867
